IRX5 KO MOUSE GSE38826 CREEDSID GENE 2744 UP
Mus musculus (genes given as human orthologs), ChEA3 benchmark signatures

Content: genes that go up after a single transcription factor is knocked out, knocked down or overexpressed (GEO study)

Genes (322):
ABCB7, ACOT1, ACOT13, ACSL3, ACTN2, ACTR3B, ADSS1, AFF2, AGL, AIMP1, AK1, ALDH1B1, ALDH6A1, ALG14, ALG8, ALPK2, ALPK3, AMZ2, ANGPT1, ANKRD1, ANKRD45, AP4M1, APOBEC2, APOOL, ARHGAP19,
ARHGEF6, ART3, ASB12, ATG10, AUH, BAG2, BBOF1, BCHE, BMP5, BNIP3, C3AR1, CALHM5, CAP2, CASP12, CCDC43, CD36, CD44, CDC42EP3, CDC6, CDH13, CDK5RAP3, CDKAL1, CDKL5, CDKN2D, CEP70,
CFI, CHPT1, CLCN6, CLXN, COX17, COX6A2, COX7A1, CPEB2, CPT1B, CSRP3, CTHRC1, CTNNA3, CTNNAL1, DDX3Y, DDX56, DES, DGKK, DIMT1, DNAJB3P, DPT, DRC8, DSC3, ECHDC1, ECHS1, EEF1E1,
EGLN3, ELOVL4, ELOVL6, EMD, EMP2, ENPEP, EPHA3, ESRRG, EXTL3, FABP3, FAM20B, FAS, FDFT1, FGD4, FKBP14, FN3KRP, FSD2, FUOM, GABRA4, GADD45B, GAS2L3, GCA, GCH1, GCNT1, GJA5,
GLCCI1, GLO1, GOT1, GPAT3, GTF3C2, GTF3C3, H1-2, HACD4, HAS2, HECTD2, HK2, HMGN3, HRC, HSD17B7, HSPB2, HSPB8, HTRA1, IDH3A, IER3, IQCB1, JPH1, KCNIP4, KDM5D, KIF2C, KLHL23,
KLHL27, KLHL31, KLHL41, KRT19, LCLAT1, LCMT2, LIN9, LMOD2, LPL, LRRC39, LYSMD1, MAB21L2, MB, MBLAC2, MFSD1, MGST1, MGST3, MICU3, MIER3, MIR17HG, MIR215, MIR29C, MIR300, MIR301B, MIR302A,
MIR302B, MIR30E, MIR32, MIR380, MIR411, MIR412, MIR450B, MIR495, MIR539, MLF1, MME, MRPL36, MRPL46, MRPS22, MRPS31, MRRF, MSTN, MTHFD2L, MYBPC3, MYH6, MYL11, MYL4, MYL7, MYOCD, MYOM1,
MYOZ2, MZT1, NAA20, NAALADL2, NAMPT, NANS, NAP1L2, NARS2, NEMP1, NOB1, NPY1R, NUDCD1, NUDT11, NUDT15, NXT2, OCIAD2, OXNAD1, PAK1, PALM2AKAP2, PAPSS2, PCDHB9, PDGFD, PDK4, PDPN, PERP,
PEX1, PEX11A, PGAM2, PHOSPHO2, PLCE1, PLEKHA1, PLEKHA2, POLDIP2, POPDC3, PPA2, PPARGC1A, PPP1R3C, PRELID2, PREP, PRNP, PRPS2, PRPSAP2, PRXL2B, PTGFRN, QTRT2, RAD9B, RANGRF, REEP4, RFC4, RIMKLB,
RNASEH2A, RNF13, RNF130, RNF25, RNY1, RPP25, RRAD, RYR2, S100A6, SC5D, SCCPDH, SCPEP1, SENP8, SFT2D2, SGCB, SH3BGR, SLC16A1, SLC18B1, SLC25A13, SLC25A16, SLC2A1, SLC2A3, SLC35E3, SLC49A4, SLC8A1,
SLC9A7, SLITRK4, SMPX, SMYD1, SNORA23, SNORA24, SNORA28, SNORA2B, SNORA2C, SNORA33, SNORA5C, SNORA69, SNORA73A, SNORA73B, SNORD118, SNORD14D, SNORD37, SNORD73B, SOD2, SORBS2, SPA17, SPACA1, SPRYD4, SRPK3, SSPN,
STK17B, STMN4, SYCP1, TBC1D25, TBX20, TCP11L2, TEX30, THAP2, THNSL1, TIMM10, TIMM21, TMBIM4, TMEM150A, TMEM218, TMEM242, TMX2, TNC, TNNI1, TNNI2, TNNI3, TOMM40L, TPMT, TPRKB, TRAM1L1, TRIM13,
TRIM55, TSACC, TSPAN2, TSPAN7, TTC27, TXLNB, TXNL4B, TYW2, UBE2T, UCHL1, UNC13C, UPP1, USP13, USP51, UTY, VASH2, VLDLR, VPREB1, WDR47, WDR55, YARS2, ZDHHC2
